Organism: Homo sapiens
Source: Harmonizome dataset NIBR DRUG-seq U2OS MoA Box Gene Expression Profiles
Set type: drug perturbation
Association: gene-drug perturbation associations by differential expression of gene following drug perturbation
Measurement: gene expression by RNA-seq

Increased expression (11):
GAPDH RHOG UBC MRPS11 COX4I1 VAMP5 RRP9 SLC41A2 TUBB4B STOML2 PSMC3

Decreased expression (7):
SIAH2, ING3, TOP3A, GABARAP, USP20, PRKAR1A, WRNIP1

Set: BD-10-ZH17_10uM
Dose=10uM, 2-[3-[[(2R)-2-(4,5-diphenyl-1,3-oxazol-2-yl)pyrrolidin-1-yl]methyl]phenoxy]acetic acid, Prostanoid IP Agonists targeting PTGIR (Novartis, 10139047)
Link: https://pubchem.ncbi.nlm.nih.gov/compound/10139047
